# LJP005 HEPG2 24H-dovitinib-3.33

Organism: Homo sapiens
Source: Enrichr library LINCS L1000 Chem Pert
Set type: genes differentially expressed after treatment with a drug or compound
Resource: https://clue.io/

Up-regulated or higher (95):
- FGG (fibrinogen gamma chain)
- HMOX1 (heme oxygenase 1)
- SLC16A7 (solute carrier family 16 member 7)
- ERBB2 (erb-b2 receptor tyrosine kinase 2)
- TRIM22 (tripartite motif containing 22)
- PIK3R1 (phosphoinositide-3-kinase regulatory subunit 1)
- ZNF91 (zinc finger protein 91)
- RNF187 (ring finger protein 187)
- HMGCS2 (3-hydroxy-3-methylglutaryl-CoA synthase 2)
- AARS1 (alanyl-tRNA synthetase 1)
- LY75 (lymphocyte antigen 75)
- CYFIP2 (cytoplasmic FMR1 interacting protein 2)
- SESN1 (sestrin 1)
- FOXN3 (forkhead box N3)
- SEMA3C (semaphorin 3C)
- SPAG16 (sperm associated antigen 16)
- OBSL1 (obscurin like cytoskeletal adaptor 1)
- DAG1 (dystroglycan 1)
- ORAI3 (ORAI calcium release-activated calcium modulator 3)
- TMT1A (thiol methyltransferase 1A)
- FABP4 (fatty acid binding protein 4)
- CDK14 (cyclin dependent kinase 14)
- DDIT4 (DNA damage inducible transcript 4)
- GATA3 (GATA binding protein 3)
- PHGDH (phosphoglycerate dehydrogenase)
- APOE (apolipoprotein E)
- GPNMB (glycoprotein nmb)
- ARHGEF6 (Rac/Cdc42 guanine nucleotide exchange factor 6)
- SLC24A3 (solute carrier family 24 member 3)
- MTHFD2 (methylenetetrahydrofolate dehydrogenase (NADP+ dependent) 2, methenyltetrahydrofolate cyclohydrolase)
- SLC4A4 (solute carrier family 4 member 4)
- MME (membrane metalloendopeptidase)
- SCNN1A (sodium channel epithelial 1 subunit alpha)
- NUPR1 (nuclear protein 1, transcriptional regulator)
- RBKS (ribokinase)
- APBB2 (amyloid beta precursor protein binding family B member 2)
- VAT1 (vesicle amine transport 1)
- ASNS (asparagine synthetase (glutamine-hydrolyzing))
- UGDH (UDP-glucose 6-dehydrogenase)
- VEGFA (vascular endothelial growth factor A)
- AKR1C2 (aldo-keto reductase family 1 member C2)
- SEL1L3 (SEL1L family member 3)
- EEF1A2 (eukaryotic translation elongation factor 1 alpha 2)
- NEAT1 (nuclear paraspeckle assembly transcript 1)
- CEBPB (CCAAT enhancer binding protein beta)
- AKR1C1 (aldo-keto reductase family 1 member C1)
- PRKAR2B (protein kinase cAMP-dependent type II regulatory subunit beta)
- WNT5A (Wnt family member 5A)
- CHGB (chromogranin B)
- CEP15 (centrosomal protein 15)
- CBS (cystathionine beta-synthase)
- AKR1C3 (aldo-keto reductase family 1 member C3)
- ADH1B (alcohol dehydrogenase 1B (class I), beta polypeptide)
- GPER1 (G protein-coupled estrogen receptor 1)
- MYO10 (myosin X)
- CFB (complement factor B)
- CAT (catalase)
- PYCARD (PYD and CARD domain containing)
- IL17RB (interleukin 17 receptor B)
- ADGRG1 (adhesion G protein-coupled receptor G1)
- PLAAT4 (phospholipase A and acyltransferase 4)
- STC2 (stanniocalcin 2)
- TRIB3 (tribbles pseudokinase 3)
- CEBPA (CCAAT enhancer binding protein alpha)
- UBE2L6 (ubiquitin conjugating enzyme E2 L6)
- BCL6 (BCL6 transcription repressor)
- ALDH5A1 (aldehyde dehydrogenase 5 family member A1)
- NRCAM (neuronal cell adhesion molecule)
- GLUL (glutamate-ammonia ligase)
- LGMN (legumain)
- PCK2 (phosphoenolpyruvate carboxykinase 2, mitochondrial)
- DDB2 (damage specific DNA binding protein 2)
- MAN1A1 (mannosidase alpha class 1A member 1)
- PFN2 (profilin 2)
- STAR (steroidogenic acute regulatory protein)
- YPEL5 (yippee like 5)
- GOLGA8H (golgin A8 family member H)
- MDFIC (MyoD family inhibitor domain containing)
- CXCL12 (C-X-C motif chemokine ligand 12)
- ACAA1 (acetyl-CoA acyltransferase 1)
- AMIGO2 (adhesion molecule with Ig like domain 2)
- TMEM47 (transmembrane protein 47)
- C5 (complement C5)
- EPHX1 (epoxide hydrolase 1)
- ID2 (inhibitor of DNA binding 2)
- CYP4B1 (cytochrome P450 family 4 subfamily B member 1)
- GSE1 (Gse1 coiled-coil protein)
- SNHG32 (small nucleolar RNA host gene 32)
- CAMK2N1 (calcium/calmodulin dependent protein kinase II inhibitor 1)
- CCNG1 (cyclin G1)
- EIF4EBP1 (eukaryotic translation initiation factor 4E binding protein 1)
- BLNK (B cell linker)
- PSMB8 (proteasome 20S subunit beta 8)
- NCOA1 (nuclear receptor coactivator 1)
- XPOT (exportin for tRNA)

Down-regulated or lower (78):
- ADAM19 (ADAM metallopeptidase domain 19)
- AKAP12 (A-kinase anchoring protein 12)
- ALDOA (aldolase, fructose-bisphosphate A)
- ANO1 (anoctamin 1)
- AREG (amphiregulin)
- CALD1 (caldesmon 1)
- CAVIN1 (caveolae associated protein 1)
- CCL20 (C-C motif chemokine ligand 20)
- CCN1 (cellular communication network factor 1)
- CCN2 (cellular communication network factor 2)
- CD200 (CD200 molecule)
- CEMIP2 (cell migration inducing hyaluronidase 2)
- CHSY1 (chondroitin sulfate synthase 1)
- CLDND1 (claudin domain containing 1)
- COL4A2 (collagen type IV alpha 2 chain)
- COMP (cartilage oligomeric matrix protein)
- CPOX (coproporphyrinogen oxidase)
- CXCL8 (C-X-C motif chemokine ligand 8)
- DPH2 (diphthamide biosynthesis 2)
- DUSP6 (dual specificity phosphatase 6)
- EGR3 (early growth response 3)
- ELK3 (ETS transcription factor ELK3)
- EMP1 (epithelial membrane protein 1)
- EMP3 (epithelial membrane protein 3 (MAM blood group))
- ENO1 (enolase 1)
- FABP7 (fatty acid binding protein 7)
- FOSL1 (FOS like 1, AP-1 transcription factor subunit)
- GLRX (glutaredoxin)
- HBEGF (heparin binding EGF like growth factor)
- ICAM1 (intercellular adhesion molecule 1)
- IER3 (immediate early response 3)
- IFITM3 (interferon induced transmembrane protein 3)
- ITGA6 (integrin subunit alpha 6)
- ITGB5 (integrin subunit beta 5)
- ITPRID2 (ITPR interacting domain containing 2)
- KCTD12 (potassium channel tetramerization domain containing 12)
- KRT14 (keratin 14)
- LAMP5 (lysosome associated membrane protein 5)
- LIF (LIF interleukin 6 family cytokine)
- MAFF (MAF bZIP transcription factor F)
- MAGEB2 (MAGE family member B2)
- MAP2K3 (mitogen-activated protein kinase kinase 3)
- MAP7 (microtubule associated protein 7)
- MSLN (mesothelin)
- NT5DC2 (5'-nucleotidase domain containing 2)
- PAICS (phosphoribosylaminoimidazole carboxylase and phosphoribosylaminoimidazolesuccinocarboxamide synthase)
- PFKP (phosphofructokinase, platelet)
- PHLDA2 (pleckstrin homology like domain family A member 2)
- PMP22 (peripheral myelin protein 22)
- PNP (purine nucleoside phosphorylase)
- POLE2 (DNA polymerase epsilon 2, accessory subunit)
- POLR2L (RNA polymerase II, I and III subunit L)
- PRPF4 (pre-mRNA splicing tri-snRNP complex factor PRPF4)
- PTGDS (prostaglandin D2 synthase)
- PTMA (prothymosin alpha)
- PUF60 (poly(U) binding splicing factor 60)
- RBPMS (RNA binding protein, mRNA processing factor)
- RGCC (regulator of cell cycle)
- SERPINE1 (serpin family E member 1)
- SFN (stratifin)
- SLC12A2 (solute carrier family 12 member 2)
- SLC16A3 (solute carrier family 16 member 3)
- SLC43A3 (solute carrier family 43 member 3)
- SOX4 (SRY-box transcription factor 4)
- SPRY1 (sprouty RTK signaling antagonist 1)
- SPTAN1 (spectrin alpha, non-erythrocytic 1)
- SQOR (sulfide quinone oxidoreductase)
- SRSF2 (serine and arginine rich splicing factor 2)
- STMN1 (stathmin 1)
- TFF3 (trefoil factor 3)
- THBS1 (thrombospondin 1)
- TM4SF1 (transmembrane 4 L six family member 1)
- TSPAN4 (tetraspanin 4)
- TSPAN5 (tetraspanin 5)
- TUBA4A (tubulin alpha 4a)
- TUBB (tubulin beta class I)
- VIM (vimentin)
- ZBTB18 (zinc finger and BTB domain containing 18)
